Organism: Rattus norvegicus
Source: Enrichr library DrugMatrix
Set type: genes differentially expressed in rat or human cells and tissues after a compound
Resource: https://ntp.niehs.nih.gov/drugmatrix/

Up-regulated or higher (338):
Abhd17c, Acaa1b, Acaa2, Acadvl, Acat1, Acp2, Acsl4, Acsm2, Actl6a, Acy1, Adnp, Afg3l2, Auh, Agtrap, Aifm1, Ak4, Akr1a1, Alad, Amfr, Ankrd13c, Anpep, Anxa1, Ap2m1, Apoe, Arl1,
Arl6ip5, Atg12, Atp1b1, Atp5f1a, Atp5f1c, Atp5mc1, Atp5mc2, Atp5mc3, Atp6v0b, Atp6v0e2, Atp6v1c1, B3galnt1, Bckdhb, Bdh2, Bkgd, Bles03, Bnip3l, Bpnt1, Brk1, C18h18orf32, C1qa, Calm3, Calml4, Cct2, Cd3d,
Cd74, Cdc50a, Cdh1, Cdk11bl1, Cdkn1c, Cdo1, Ceacam3, Cfap20, Chd1l, Cib1, Cisd1, Clns1a, Clpx, Cltrn, Clu, Clybl, Cmbl, Cmtr1, Cope, Coprs, Cops4, Cox7a2l, Cox7b, Cryz, Ctsf,
Ctsl, Cul3, Cxcl12, Dab2ip, Dcn, Dcxr, Ddc, Decr1, Defb1, Dennd6a, Diaph1, Dnaja2, Dnajc15, Dnpep, Dpp7, Dus1l, Dusp7, Dync1i2, Echdc2, Eef1b2, Eif2s1, Eif4a1, Eif5, Emc10, Emc3,
Ephx2, Erlin1, Ethe1, Ezr, Fads1, Fahd2a, Fam98a, Fbln5, Fbxo9, Fbxw5, Fcgrt, Fibp, Ftcd, Gbe1, Gchfr, Gdi2, Ggh, Glb1, Glrx3, Glyatl2, Gnmt, Gpx3, Grhpr, Grpel1, Gss,
Gsta3, Gucy1b2, Hacl1, Hadh, Hao2, Hdac6, Hexa, HIAT1, Hmgn1, Hnrnpk, Hnrnpm, Hopx, Hsd17b10, Hspbap1, Hspe1, Inpp5a, Irak2, Itpa, Kcna2, Kcnn2, Kifap3, Kifc1, Klf9, Klk1b3, L3hypdh,
Ldhd, Lhpp, LOC690109, Lrpap1, Lrrc42, Lsm14a, Ltap1, Magt1, Mcrip2, Mdh2, Memo1, Mfn2, Mgat4b, Mgmt, Mgp, Mmp14, Mpdu1, Mrpl15, Mrpl16, Mrpl28, Mrpl41, Mrpl45, Mrpl9, Mrps23, Mrps25,
Mrps33, Mrps7, Msrb1, Myh9, Nae1, Nap1l4, Naxd, Naxe, Ncbp1, Ndufa10l1, Ndufa3, Ndufv2, Nedd8, Nfe2l2, Nherf1, Nit1, Nit2, Nme1, Nme2, Npc2, Nr1h4, Nsmce1, Nudt16l1, Oas1k, Oplah,
Pacc1, Pah, Park7, Pcca, Pccb, Pdcd2, Pebp1, Pfdn5, Pgcka1, Phb2, Plpbp, Pmpca, Pnpla2, Pc, Ppa1, Ppcs, Ppie, Prdx2, Prelid1, Prkra, Prodh2, Prxl2b, Psat1, Psma2, Psma4,
Psma5, Psma6, Psmb10, Psmb3, Psmb4, Psmb7, Psmc1, Psmc2, Psmd13, Psme1, Ptpn6, Pyroxd2, Rab17, Rab29, Rab5if, Ran, Rarres2, Rbbp7, Rbis, Rbp1, Rfc2, RGD1563521, RGD1565157, Rhoc, Rin2,
Rnaset2, Rpl23, Rpl32, Rpl6, Rpp14, Rps10, Rps11, Rps15, Rps19, Rps8, Rpsa, RT1-Da, RT1-DMb, Samm50, Sar1b, Scn4a, Scoc, Sdf4, Sdhb, Selenof, Selenoh, Sephs2, Serpina10, Sertad1, Sirt7,
Slc22a1, Slc22a18, Slc25a4, Slc2a5, Slc35b3, Slc6a18, Slco2b1, Snrnp27, Snx5, Sod1, Son, Sparc, Ssr2, St3gal5, St3gal6, Stmn1, Suclg1, Sult1c2a, Tacr1, Tagln2, Tbce, Tfam, Tgoln2, Timm10, Tmed7,
Tmem147, Tmem14c, Tmem183a, Tmem252, Tmem256, Tpd52l2, Tprg1l, Trap1, Trappc1, Trappc6a, Trim35, Tsku, Tst, Ttc1, Txn1, Tyrobp, Uba2, Ubl3, Ubxn6, Ugdh, Upb1, Uqcrc2, Urm1, Urod, Use1,
Usp3, Washc3, Wbp1l, Wdr1, Wdr11, Wdr18, Wfdc2, Wls, Ybx3, Yipf1, Yrdc, Zfand6, Zfp330

Down-regulated or lower (262):
Abhd14b Abtb2 Acox1 Acta2 Adam15 Adi1 Adora3 Adss2 Agrn Agxt2 Ak3 Akr1b1 Akr7a3 Anapc5 Apcs Armc10 Arpin Atp1b3 Atp5f1d Atp5mf Atp5pb Atp5po Atp6ap2 Bach1 Bag1
Bckdk Bok Bri3 Bsg Bsnd C10h5orf15 C13h1orf116 Camk2n1 Canx Capg Cbx6 Ccdc47 Ccl2 Cd63 Cdc42 Cela1 Chd8 Chmp5 Chpt1 Cisd3 Clcnka Clic2 Clk4 Cnpy3 Coa5
Col18a1 Copa Cops9 Cox19 Crtap Cryab Ctbp1 Ctdsp1 Cth Cxxc5 Cyb5a Cycs Cyp2e1 Ddx27 Degs1 Dek Dhtkd1 Dio1 Dpp4 Dstn Dusp3 Egf Epcam Ephx1 Eps8l2
Esd Ezh1 Fam76a Fbp1 Fbxw11 Fmo1 Fth1 Fxyd2 G0s2 G6pc1 Gal Gatm Gc Gclm Ghdc Glmp Glod5 Glul Glyr1 Gpha2 Gsta2 Gstp1 Gstt3 Gyg1 H1f0
Haao Hand1 Hdac1 Hebp1 HIST1H4B Hk1 Hmga2 Hnmt Hoga1 Hsbp1 Hspa5 Hspa8 Iah1 Ibsp Id2 Id3 Igfbp5 Il33 Inmt Ip6k1 Isyna1 Jade1 Kank1 Kgd4 Klhdc8a
Krt7 Lamp2 Ldha LOC103690178 Lrp2 Maf Maf1 Mag Mal2 Mbd3 Micos10 Mif Mpc1 Mpst Mrfap1 Mrpl17 Mrps5 Msmo1 Mtarc2 Ndrg1 Ndufaf8 Ndufb10 Ndufb11 Nedd4 Nlgn2
Nnt Npm1 Nr2f2 Nudt4 Nupr1 Odc1 Osgin1 P4hb Pabir1 Palm2akap2 Pck1 Pdia3 Pdk2 Pecr Pgam1 Pgk1 Pgrmc1 Phpt1 Pklr Plekhb2 Plpp3 Pmvk Pnrc1 Pole4 Popdc2
Ppm1b Ppp1cc Ppp2r1b Prdx1 Prkar2a Prkg2 Prlr Prr14 Psma1 Ptcd3 Ptgds Ptprj Ptpro Pts Pttg1ip Rab11b Rack1 Rb1 Retsat Rheb Rida Rnf5 Rpl10 Rpl10a Rpl12
Rpl29 Rpl39 Rps17 Rps3a Rps6 Rraga S100a1 S100a4 Scamp2 Sdcbp Sdhd Selenop Serp1 Sert1 Sgta Slc19a1 Slc22a12 Slc22a2 Slc25a10 Slc25a3 Slc27a2 Slc31a2 Slc3a1 Slc45a3 Slc4a11
Slc4a4 Slc7a7 Smad5 Snx3 Sostdc1 Spp2 Srsf5 Stard10 Stt3b Dst Sumo3 Swi5 Taldo1 Tbca Tceal9 Tff3 Tle2 Tln1 Tmbim6 Tmem214 Tmem50b Tmem51 Tmlhe Tomm22 Tpm4
Tspan3 Tubb4b Tubb5 Umod Uqcrh Uso1 Vdac2 Vps29 Wsb2 Xylt1 Ybx1 Zfp36l1

Gene list: Triamterene-200 mg/kg in CMC-Rat-Kidney-5d
